rosiglitazone DB00412 mouse GSE35011 sample 3267
Mus musculus, Enrichr library Drug Perturbations from GEO

Study: GSE35011
Set type: genes differentially expressed after treatment with a drug or compound
Resource: http://www.ncbi.nlm.nih.gov/geo/

Up-regulated or higher (329):
Hsdl2, Hsd17b4, Bkgd, Hsd17b12, Dnajb9, Ybx3, Ndufb7, Dlat, Pdk4, Tpi1, Agpat3, Acsl1, Idh3a, Adipoq, Bst2, Slc25a5, Lpgat1, Abhd5, Tmem147, Atp5pd, Pak1ip1, Timm23, Psmc4, Acox1, Lrrc58,
Maoa, Etfb, Uqcr10, Chchd2, Selenop, Timm10, Echs1, Chpt1, G3bp2, Psme2, 3930401B19Rik, Uqcrfs1, Hadha, Sdhb, Cox6b1, Mcrip2, Ndufs3, Psmb5, Mknk2, Aco2, Slc25a20, Angptl4, Ndufb3, Fh1, Fah,
Atp6v1a, Elovl3, Mtres1, Atp5me, Phb2, Cox5a, Gpx4, Psma5, Slc25a39, Adipor2, Mpc1, Uqcrc1, Edf1, H4c3, Sorbs1, Btg1, Sod1, Ndufs5, Pam16, Mrps22, Picalm, Gm4076, Cyb5b, Acss2, Scd2,
Cox17, Psmb3, Nudt7, Slc16a1, Cidec, Mrpl12, Uqcrc2, Scp2, Mpc2, Tspo, Cox4i1, Gyg1, Rnf11, Cyc1, Lpcat3, Prxl2a, Mrpl30, Cavin2, Sucla2, Me1, Acadl, Saraf, Hprt1, Gpd1, Mgst3,
Eci1, Cstb, Cat, Sar1b, Ndufs7, Lgals3, Ndufc1, Dbi, Alas1, Srebf1, Ndufv1, Timm8a1, Chchd2l2, Arxes2, H2bc13, Atp5mk, Ndufab1, Ndufa13, Gm10221, Ndufv3, Dynlt1a, C9orf72, Ech1, Ndufa5, Lipe,
Ndufa10, Dgat1, Hadh, Ndufb8, Psma6, Hibadh, Atp5f1a, Cd1d1, Mgst1, Ndufb11, Cox5b, Ndufv2, G0s2, Ndufa11, Acaa1b, Hacd2, Sdhd, Acaa2, Gnai1, Tmed5, Coxfa4, Gapdh, Micos10, Cyb5a, S100a1,
Ndufb9, Hadhb, Qdpr, Ndufa6, Arl4a, Atp5pb, Gm13363, Atp5f1e, Glul, Ftl1, Cox7c, Eci2, Psma1, Adh1, Aco1, Pnpla2, Hsd17b11, Gpcpd1, Prl2c2, Atp5po, Cox6a1, Plin2, Fabp5, Mfge8, Mgll,
Mtx2, Ciao2a, Mdh2, Gpi1, Ndufaf4, Ndufa12, Ndufs2, Casp8, Phb1, Ndufa3, Arxes1, Ndufb6, Hmgcs1, Sfxn1, Rab5if, Ndufa2, Ppa1, H2bc4, Atp5mf, H2-Q10, Fam162a, Timm17a, Sod2, Samm50, Higd2a,
Mmd, Atp5f1d, Emc6, 1200015M12Rik, E430024C06RIK, Syap1, Akr1b8, Etfa, Ap3s1, Abcd3, Uqcr11, Pnpla8, Tkt, Mdh1, Uqcrb, Mrap, Acadvl, Ubd, Pmm1, Fabp4, Cd36, Scarb1, Ndufa8, Dnajc15, Chp1, Pgd,
Ndufs8, Dhcr7, Ca4, Taldo1, Trp53inp2, Mrpl20, Mrpl18, Ctsc, Anxa2, Cycs, Ghitm, Vdac1, Ak2, Fdx1, Emc2, Etfdh, Acyp2, Mettl9, Arl6ip1, Rgcc, Cox14, Jagn1, Cmpk1, Hmox1, Ndufb10,
Uqcrh, Mrpl47, Noct, Atp5f1b, Pdhb, Tgm2, Acat2, Nnmt, Mgst2, Gk, Snx10, Aldoa, Idh1, Atp5mj, Tomm5, Psmd4, Ndufc2, Suclg1, Bnip3, Cox8a, Reep5, Ephx2, Timm13, Ndufs1, Cavin1,
Ppp2r5a, Cmbl, Cav1, Romo1, Plbd1, Acat1, Echdc1, Col6a1, BC023829, Atp5mc1, Atp5mc3, Grpel1, Hspd1, Mrps33, Retsat, Acadm, Cox7a2l, Ndufa9, S100a10, Adig, Idh3g, Pgk1, Cox6c, Aldh1a7, Bcap31,
Akr1b1, Chchd3, Rtn3, Pgam1, Cox7a2, Cdc34, Cav2, Cs, Cyp4b1, Decr1, Nabp1, Aldh9a1, Mpdu1, Prdx3, Chchd10, Tspan12, Ndufb5, Atp5f1c, Idh3b, GM19420, Ndufb4, Tmem60, Hspe1, Gm9790, Nap1l1,
Serpinb9h, Ndufa1, GM3601

Down-regulated or lower (271):
Rps27rt, Acta2, Tmed3, Sdc4, Dstn, Col5a2, Tmem176b, Sfrp2, Mt2, Pnp, Grem2, Tceal9, Npm1, Rps17, Itm2b, Dcn, Cst3, Calm2, Lbp, Mcfd2, Rps2, Tmem45a, Hmgn1, Serpine2, Col4a1,
Tpm2, Ifi27l2a, Pkd2, Kdelr2, S100a4, Pcna, Serpinb2, Shisa5, Rpl31-ps12, Asns, Lasp1, Hsp90b1, Vcl, Sfr1, Ppic, Bgn, P4hb, Ccn2, Rpl13, C4b, C3, Msn, Actg1, Rnaset2a, Fstl1,
Col1a2, Gpx3, Gpx8, Apoe, Il1rl1, Pdgfrb, Ptgs2, Ifi205, Pdia3, Serpinh1, Tmsb4x, Rpl26, Rpl17-ps10, Tpm1, Lox, Gas6, Rhoq, Pcolce, Plod2, Laptm4a, Spp1, Timp1, Tpm4, Col1a1, Crip1,
Gsto1, Mycbp2, Cd44, Golim4, Phldb2, Col6a3, Loxl2, Actn1, Eif3f, Csrp1, Lamp1, Id3, Flnb, Plk2, Rcn1, Rpl21, Rpl22l1, Emp1, Sncg, Ctsh, Aebp1, Il6, Myadm, Cnn3, Ipo7,
Ccdc80, Rps10, Wfdc21, Rnf149, Adamts5, Prss23, Hp, Arpc2, Vcan, Pla1a, Niban2, Nid2, Palld, Mtpn, Cald1, Crlf1, Cxcl14, Vkorc1, Tm4sf1, Lamp2, Akap12, Inhba, Timp2, Loxl3, Hspb1,
Htra1, Cnn2, Rnase4, Sh3bgrl3, Mmp2, Mmp14, Rassf8, Pmp22, Rpl10a, Ccn1, Rcn2, Basp1, Svep1, Saa3, LOC100044627, Mmp3, Tubb6, Rpl34, Gm3150, Actr3, Csf1, Vasn, Anp32b, Rhoj, Igfbp7,
Ssr3, Calu, Selenof, Thbs2, Loxl1, Sfrp1, Cd81, Ctsl, Tspan4, Myl6, Lgals1, Itm2c, Myl9, Cnn1, Efemp1, Col4a2, Ly6c1, Tagln2, Ckap4, Flna, Rsu1, Igfbp4, Emb, Thy1, Egr1,
Ch25h, Gm6402, Rps18-ps6, Eif4a2, Ly6a, Prnp, Mfap5, Calr, Myh9, Gm5526, Thbs1, Fst, Serpine1, Serpinb6a, Col5a1, Ifit1, Col3a1, Gng10, Fn1, Fkbp7, F3, C1s1, Ptx3, Pdpn, Rps8,
Hmgn2-ps1, Clic1, Abracl, Efemp2, Cxcl12, Serpinf1, Lrg1, Anxa1, Ptma, Ifi211, Mup7, Fxyd5, Rbm3, Tnc, Pls3, Sdc2, Fermt2, Hspa5, Adam9, Olfml3, Gm13430, Morf4l1-ps1, Eef1g, Timp3, Manf,
Oat, Fgf7, Anxa3, Mxra8, Errfi1, Dpt, Lrp1, Socs2, Npc2, Rpl7a, Ltbp2, H2-T23, Ero1a, Neat1, Serping1, Tuba1a, P4ha2, S100a16, Srgn, Actb, Vim, Sparc, Ccl8, Ms4a4d, Ppib,
Ccl5, Cdh11, Cfd, F2r, Clic4, Ca3, Fbln2, Itm2a, S100a6, Rcn3, Gsn, Mndal, Gm5805, Rps12, Crtap, Acta1, Ifitm3, Fbn1, Rpl7, Tagln, Mgp
